Cell-essential genes in Kuramochi
Homo sapiens, BioGRID ORCS

Genes with a Scaled Bayesian Factor (BF) greater than 0 were identified as fitness genes (hits) for this cell line in this CRISPR screen. The modified BAGEL analysis computed gene-level BFs by the sgRNAs by averaging them instead of summing them. A 5% FDR threshold was used.

Cells: Kuramochi (Ovarian Cancer Cell Line)
Setup: Timecourse, 14 Days
Phenotype: cell proliferation
Library: Human CRISPR Library v.1.1 (CRISPRn, knockout, Cas9)
Format: Pool, negative selection
Genes scored: 17995
Analysis: BAGEL
Hit criterion: Score.1 (Bayes Factor) > 0.0
Study: Behan FM (2019), PMID 30971826

Hits (1444):
WEE1 VCP UBL5 THOC2 SNRPG SNRPF SNRPE SNRPD3 SNRPA1 SMU1 SF3B5 SF3B3 SF3B6 SF1 RRM1 RPS7 RPS4X RPS3 RPS29 RPS28 RPS23 RPS14 RPS12 RPL5 RPL37A
RPL34 RPL3 RPL27A RPL18A RPL15 RPA3 RGPD6 RAN PUF60 PSMC3 PSMC2 PSMB6 PSMB3 PSMA6 PRPF38A PRPF19 PRELID1 POLR2C POLR2B POLR2A POLD1 PHF5A PHB2 PHB1 ORC6
NXT1 NPIPA5 SNU13 NCBP1 CIAO3 MFAP1 LSM7 INTS9 HMGCS1 GINS2 FERMT2 FAM86B1 EIF4A3 EIF3B EIF1AX DHDDS CRNKL1 COPB2 COPB1 CDC27 CCNK BCL2L2-PABPN1 ATP6V0D1 ADAR LSM5
PSMB4 HINFP LSM3 RPL13 MAT2A FAU CDT1 SF3B4 PSMA1 GSPT1 YRDC PSMA2 RUVBL2 XAB2 PSMA3 PSMD11 POLR1F KAT8 TICRR CDC16 SNRPD1 IGBP1 ATP6V1C1 SRSF2 SARS1
PSMD6 HNRNPK ATP2A2 IPO11 CDC5L LTO1 RBMX POLR3A RBX1 CDC7 UBA52 EIF3D EIF4E EEF2 NARS1 CHMP2A RPS15A RPS20 PRPF31 GINS1 RPS18 GINS4 RPA1 XRCC6 UFD1
ANAPC10 PLK1 CDC45 NSF POLR2F EIF3A ATP6V1A RPSA ABCE1 RPL23 PSMD3 PRELID3B RPS11 WDR33 RPS8 CTDP1 ATP6V0C DTL RPS19 SPC24 CNOT3 SUPT6H RPL23A RPL32 NUBP1
MED11 WDR43 SNW1 INTS11 GPN2 PPWD1 LRR1 RPL17 RPL36 TSG101 DHX37 GPN1 SART3 VARS1 USP39 PKMYT1 LSM2 BCAS2 NUTF2 POLR2G AQR CCT3 GTF2E2 POLR3B CENPK
LCE1E RINT1 CHMP6 PPIL2 RPL19 RBM14 TXNL4B RRN3 TSR2 EIF3F ATP6AP1 POLR2K MCM2 CDK2 ANKLE2 GPKOW RPL7 MAGOH KPNB1 CKAP5 CCNE1 PDCD7 RPL36A ARMC7 KIF18A
TTC27 RPL26 RPLP2 RPS15 RPL11 RPL7A CPSF3 RPL31 NAA50 NUP93 ECD ANAPC1 ALG2 ISY1-RAB43 UBE2I H2AC14 RPL30 PSMA7 ISCU PNPT1 NAA38 VPS25 POLR3F PRPF4 PSMD2
PHAX SRSF3 MCM7 UTP6 CTR9 RACK1 PCNA HSPA9 H2BC7 OGT NPLOC4 DHX8 KIF11 CAPZB PSMD12 MED20 SS18L2 EIF2B2 ELL TRIAP1 TRAPPC8 SF3A3 SRP19 ACO2 EEF1A1
RANGAP1 NUP50 NOP58 CDCA5 RPS27A PRIM1 ERH HAUS1 KIN RPAP1 CDC23 ZNHIT2 LUC7L3 CSNK1A1 QARS1 COPS5 CENPM RPLP1 NUF2 RPS5 U2AF1 SEC61A1 RTF2 NUS1 SUPV3L1
UBTF NEDD1 POLR3H CHEK1 SNAPC3 SRSF1 DDX47 NCBP2 GPX4 DDX54 NAPG MAK16 RFC4 PSMB5 POLR2H SF3B2 INTS2 SMC5 RPL38 PAFAH1B1 ANAPC4 CSE1L SRSF7 ERCC3 UBAP1
SEC13 POLE ABCB7 TUBGCP4 LONP1 SBDS PTPN23 PPP1R12A LSM4 CDK12 RPL24 BUB3 EFTUD2 POLR2D PSMC4 DHX15 YPEL5 HTATSF1 CPSF6 SACM1L GTF2A2 FDX2 GOSR2 NIFK EIF2B5
NIP7 HCFC1 CTCF CHAF1B AARS1 COPS6 DBR1 NKAP BRF2 UTP20 BYSL SNRPB AFG3L2 CLP1 CDC20 ATP6V1B2 VMP1 PSMA5 ZNF407 KRR1 USP17L5 RPS21 RPL8 PMPCB HEATR1
RPP38 RPL10A SMC6 CPSF2 RFC5 KIF4A MED4 XRN1 POLR3E CDK11A CARS1 RPA2 MDN1 TOP3A RBM17 RSL1D1 MCM3AP OPA1 STX18 RSL24D1 ALG1L1P COPZ1 CDK1 NCAPG USP37
DDX56 ARL2 RBBP5 EIF2B4 PGAM4 MAD2L1 POLR2E WDR7 RIOK2 NUP133 HSPA8 MED31 EFL1 TUBGCP3 TCP1 GTF2E1 PRPF38B SUPT16H ELOB HAUS6 H2BC3 DARS1 RNF113A USP5 UBB
MED28 HMGCR NUP88 UPF1 NAPA MYC U2AF2 TUBB SRP54 TBL3 WDR75 CENPW POLA2 HNRNPH1 CENATAC C1QTNF9 KARS1 PMPCA ATP5F1A RAC1 VPS28 VPS37A NEDD8 CHMP7 NSA2
CENPE GGTLC2 TRAPPC3 HAUS4 DDX18 PRPF8 ACTR10 EXOSC3 NAT10 AKIRIN2 DDX20 SPOUT1 TOPBP1 PAM16 SOCS3 NUP62 TIMELESS KANSL2 COPA TANGO6 TRMT112 RMP24 TUBA1B EXOSC9 TIMM13
SEC61G POLR2L ATP6V1H PMF1 RPS9 SNRNP70 TAF1 IPPK UPF2 TUT1 RBBP8 GTPBP4 SPC25 CCNH ZNF830 TXNL4A SF3A2 CCT2 PSMC6 CCT8 DYNC1I2 CENPC RRM2 CDC6 DDB1
YARS1 EPRS1 UBA1 MED6 CDK9 FCF1 POLR2I COPG1 RBM10 RPS24 PWP2 CENPN CDC123 CTNNBL1 PPP1R8 YJU2 SETD1A RPL14 BUD23 NUDT21 LARS1 HAUS7 SKA1 EIF3I WDHD1
RBM25 PNN RUVBL1 NUP160 UTP15 THOC5 RPL18 BNIP1 NRF1 SNRPD2 ATR PLRG1 CLTC USPL1 USP8 ISY1 XRCC5 CWC22 CCT7 EXOSC6 PPIL4 SSU72 PSMD7 SMC1A RPL6
RPS16 TFIP11 PAX8 EIF2S3 GRPEL1 SUPT5H RCC1 CDC42 SUGP1 MCRS1 PREB MARS1 MRPS10 RPL27 DONSON EIF2B3 SNF8 PSMD14 ZCCHC9 CCT6A CHERP DIMT1 PPP1CB SDE2 NOL10
RFC3 RPL13A BUD31 TONSL MED27 RPS6 PSMB7 SPDL1 GOLGA6A U2SURP DHX38 ANAPC5 POLE2 ATP6V1D CSTF3 HSPE1 YBX1 NOP56 EIF6 RPL22 RNMT ANAPC2 CDC26 GTF2B MEPCE
DUT PSMB2 PCYT1A DDX49 MZT1 MED17 SLC7A6OS ATP6V1G1 SLC39A7 SOD2 RPL4 FARSA CCNA2 MCM6 UBR4 EIF2S1 POLD3 WDR36 TAF6 TIMM10 COPE SSRP1 RPS13 ACTL6A TUBGCP2
VIRMA INTS4 POLR1B PRPF3 WDR70 CIAO2B YAE1 COPS2 TARS1 ISG20L2 CDC73 EDC4 URI1 NSL1 POLA1 H2BC4 INTS5 MTREX POP5 H2BC13 SNRNP200 NVL SON CHMP4B PRAMEF6
PPIAL4G RAE1 ATP6AP2 ALG11 SFSWAP DYNC1H1 PSMC1 ZMAT2 CDC37 RPS2 EIF3CL MRPL34 CHCHD4 ALG1 NUDCD3 NRDE2 SNAPC4 DNAJC17 NOP14 ERVW-1 TPR ARCN1 PSMD1 FAM32A CRCP
PES1 RPLP0 TERF1 BRD4 PSMD4 WDR82 ATP5MG FBXO5 POLD2 SRCAP HNRNPU TOP2A GARS1 FARSB GINS3 SRRT SLU7 DDX10 VPS18 PSMG4 PCBP1 SGO1 NOB1 ICE1 KRTAP4-11
LSM10 ORC1 BAP1 PNO1 EXOSC7 PSMD13 SAP30BP ESS2 RRP9 DHX16 MRPS21 GTF2F1 GTF2A1 HGS YKT6 MED22 POP1 RFC2 WDR12 WTAP CHAF1A MED29 TUBA1C RHEB SF3A1
PARD6B LCE2A POLR1C FTH1 THOC3 LSM11 PSMG3 USP18 H2AC17 ATP6V1E1 RBBP6 RNF103-CHMP3 RACGAP1 PCF11 SNRNP27 CACTIN DDX41 NAA15 GMPPB EIF5A AAMP WARS1 PMF1-BGLAP INTS8 MMS22L
H3C14 ETFRF1 BRF1 ACTR2 RNGTT PCID2 PSMA4 EWSR1 NOL6 KRTAP5-11 NBAS DYNLRB1 PPP1R15B TRAPPC2 CSNK2B EEF1B2 DAD1 RRP7A RNF20 ALYREF RPF1 EIF1 ZNG1C BMS1 ARIH1
VRK1 GBF1 KRTAP5-10 CRIPTO WDR3 HNRNPL EIF3M TBCD EAPP H3C13 ZNF207 DCP2 SPCS3 CCNL1 PPP1R2 LTV1 NUP214 NOP16 POLR3C MCM5 LAS1L NGDN SAP18 INTS12 PRC1
NDC80 DNAJC19 ELOC SPRTN SCFD1 FDPS HAUS5 LGALS9C POP7 ETF1 H2BC15 RPL35A SNAPC1 INTS3 H2BC9 RCL1 NSMCE3 BIRC2 LUC7L2 OSBP DNM2 AHCTF1 DSN1 BANP SYMPK
CEPT1 GEMIN8 FIP1L1 WDR5 MTPAP RPAP3 TRAPPC11 H2AC1 SKP2 NELFA IARS2 LSM6 ESPL1 DHRSX THOC1 RNPC3 CENPI COPS4 DDX21 E2F3 PPP1R10 DCTN6 TRAPPC5 CRKL MED14
ZPR1 INTS7 PISD TXN EIF3J AGAP7P GPN3 HAUS3 GABPA INTS1 RBBP4 SRF RMP64 CLNS1A NXF2 SMG1 DHX33 RPS10 MPHOSPH10 CIAPIN1 PRPF6 SEH1L NPAT MIS12 LCE1A
MASTL RPL7L1 LAMTOR3 SMC4 PFDN2 MT1E KANSL1 UTP25 RPAP2 DTYMK COPS8 NOC2L CRCT1 UXT IFITM3 ELAC2 NUP107 MRPL57 BIRC5 NAA10 VHL EIF3C SDHC MCM3 KRTAP9-4
PSMB1 ARID2 SFPQ ITGAV H2AC16 ZNF236 EIF5 H3-4 LIN52 PPP2R1A GPS1 HAUS2 WBP11 NOL11 PELO CEP192 AATF RPL21 XPR1 RRS1 PRR13 RPL12 PPP4C RASA4 BANF1
NMD3 INO80 NUFIP1 MTBP AP2M1 UBA2 SKA2 SKA3 RBMX2 HNRNPC NFYA DDX24 SNRNP35 PRPF18 SYS1 NSMCE4A TLK2 RFT1 TTC1 PPP1R7 BUB1B GNL3 CENPL CENPA BCLAF1
USP10 RAD1 TOMM22 UTP14A RTF1 RAD17 LCE2C SLBP DNAJA3 SUDS3 FSAF1 GTF2H2C YY1 EXOSC2 UBE2NL H2AC12 PRAC1 TDG BRI3 AFG2A MED26 RHOQ KIF23 NAA20 DEFB114
LCE2B MCM4 CFLAR GNL3L DKC1 RPF2 TRAPPC1 NUP205 ZNG1A KRTAP21-1 ZBTB35 CRLS1 ZNF335 BORA BRIX1 BPTF DDX59 GTF3C1 ZNF143 GTF2F2 INTS10 EIF2S2 LSG1 DUXA UBE2H
ISCA2 CMC1 SBNO1 SMARCE1 TRAF2 DNAJC8 ATXN10 FNTA CDC40 AURKA UBE2C RBM22 SLC25A3 SYF2 PGGT1B GEMIN4 CCT5 PRKRA RAMAC SRSF11 SMARCA5 NAA25 CCDC59 UQCRH H2BC6
NOPCHAP1 DDX46 DPY30 GLE1 PDRG1 SDAD1 SAMM50 PQBP1 BUD13 H2AC6 BTF3 CEBPZ COG1 NUDC RNF4 HDAC3 COXFA4 LCE2D SLC35B1 TFRC NDUFB9 LCE1F PSMG1 EIF4A1 H2AC15
RABGGTB ARGLU1 CLSPN SNRPB2 AK4 EBNA1BP2 TIMM9 WDR26 GFPT1 CHMP3 CNOT7 NOP9 GLRX3 RPP14 CDCA3 USP14 SRP68 TUBGCP6 MCM10 PHF23 SUPT4H1 NFYB TMA16 GUK1 PRAMEF11
ZMAT5 NDUFB3 HAUS8 PCBP2 TUBGCP5 SRFBP1 ACTR8 ZBTB11 GEMIN6 RNF168 PDPK1 NUP58 KRTAP5-6 TRRAP YTHDC1 PABPN1 KNL1 CCDC174 NELFB SMARCA4 DHX9 RPL35 TBC1D3F TIPIN GTF2H1
RARS1 CYFIP1 SLC9B1 UBC TGS1 ANAPC11 TBL1XR1 ZC3H8 CUL3 NACA NLE1 AIFM1 NOP10 H2AC20 LPGAT1 IMP4 WDR46 NUP54 H4C2 SMARCB1 GGTLC1 POLR1A TPT1 PHGR1 DHX36
ARPC1A DHFR2 TTK C12orf75 RBM19 TOMM40 AKTIP NASP IPO7 FBL ATP5F1D ATP5F1C MMS19 EIF3E NUBP2 KRTAP4-8 COX17 SRSF10 PRPF40A TPX2 UFL1 RBMXL1 MTMR6 MAX DNAJA1
TIMCC ASH2L PA2G4 THAP1 ADSL ELOF1 ZFC3H1 DCTN2 THAP5 DCTN5 RBM8A SNAPC5 DDOST AP3M1 UBA6 CTDNEP1 IK UTP11 RPAIN POLR3D DSCR4 MTOR RAB1A PFDN6 MRPS11
MED30 KDM2A PAF1 IDI1 RRP1 DDX39B H2AJ C1QTNF9B KRTAP4-2 RPTOR PELP1 DDX23 NGLY1 DEXI OTUD6B USP36 UTP4 RABL2A PIP5K1A H2AC18 ATP5PD GFER SPDYE1 RBM42 LGALS9
EXOSC4 MVK SRPRA HJURP SENP6 INCENP HNRNPA2B1 H2AC7 SCNM1 AFG2B TRIR INO80B DDX11 RIF1 MICOS10 NAA30 DMRTC1B DCTN3 SLC25A5 NCKAP1 AURKB PZP FMC1-LUC7L2 ABCF1 SNRPC
KANSL3 INTS15 BAG4 FZD8 ATP23 SPCS2 PPP4R2 GMPS TMEM183A ADHFE1 FAM133B SMC2 BOD1L1 MSTO1 HSP90B1 WAPL CCNB1 ARPC3 UBE2M CWF19L2 RPP30 XRN2 GMNN KRTAP12-4 ARPC4
NHP2 MEIOC NCAPD2 NUP98 SMG7 FAM168A SKP1 AKR1B15 ENY2 XAGE3 COX7C KIDINS220 LIMS3 THOC7 CSNK2A3 TINF2 KRTAP9-6 PLGLB2 STRAP CFAP298 MCCD1 ATP6V0B ZC3H18 EXOC5 COX6A1
UQCR11 NDUFA11 MCTS1 PRAMEF1 NFATC2IP LLPH ZRSR2 ATP5PB RPUSD4 MAD2L1BP SORL1 SNAP23 EIF5B RPS19BP1 PIGC H2AC25 POLRMT SRBD1 DDX28 IQCB1 ZNF593 TMEM258 PLK4 PDCL ABLIM3
ATP6V1F ACTR6 UBE2L3 UFC1 COX7B ZBTB17 RCC1L NELFCD YWHAZ RANBP1 INTS14 OIP5 729574 HYPK MT1B TSTD2 HLA-DRB1 TUBG2 YEATS2 TNPO3 DDI2 MAP3K7 LCMT1 KRT8 SEM1
TCERG1 FNBP4 BUB1 ALG13 EGR2 STARD7 SSX4 PPP4R3A MRPL17 YJU2B ZC3H13 MED18 GNG5 PPIA PRDM10 PRB1 PRB4 HSPA5 RABGGTA NSMCE2 HOXD13 DAP3 DPH3 SRP9 ATP5MGL
UBAP2L ESF1 NOP2 PPIE NCAPG2 EXOSC8 TAF12 PSMD8 METAP1 VPS53 TAF13 IARS1 LMO7DN ALG14 SLF2 RAD51 NSUN4 LRPPRC BCL2L1 RPS25 POMP PTTG1 PARD3 SCARB2 MRGPRX3
MRPL58 VTI1B NFYC INO80C ADH5 H2AC19 USP1 MAGEA2 TOR1AIP2 MRPL35 QRSL1 MED9 DRD5 MRPL39 MKRN1 PABPC1 KLRC2 HMGA1 IFT81 CCDC12 PGAP6 MRPL47 ATP11C LENG8 EIF4G2
F8A3 CHD8 KLF5 NELFE GEMIN5 SARNP TSLIG1 RNPS1 CTU1 HAPLN2 DEFA4 RDM1 DNM1L EXOSC5 TRAPPC13 IER3IP1 CCDC107 CENPT ANKRD54 H2BC5 RELA RPN1 CENPO USE1 ACTG1
VPS16 VPS52 EIF3G MRPL43 POTEI TM2D2 TRIM37 ARFRP1 RSPH9 NOL12 SLC25A38 BRD7 CEND1 YARS2 WNT6 BMP2K PSMC5 PPP1R11 CLASRP CCT4 BRPF1 METTL15 RANBP2 LCE5A PTPN11
UNC50 PRMT1 CKS2 PSG4 DDA1 PTMA ZNF705D SMG6 ORC4 ERCC2 RMI2 ATP5F1B EIF5AL1 AHCYL1 LYRM4 SSB PKN2 HRK OPN1LW
